Organism: Homo sapiens
Source: Enrichr library RNAseq Automatic GEO Signatures Human
Set type: genes differentially expressed between conditions of a GEO RNA-seq study

Up-regulated or higher (249):
STAT3, FAM222B, THBS1, CDH26, FTL, CFAP54, ATP2B1, PAPSS1, BP-21264C1.1, UBFD1, EME2, UBE2D1, ENPP5, CD164, ADRA2A, LPP, KDM3A, DIO3, TC2N, IGFBP3, BNIP3L, DUSP1, TNFSF15, TRGC1, CALD1,
HMGCS2, ALDH2, PRRG1, TAX1BP3, ACTA2, MTRNR2L10, TPP1, CPNE7, DSC2, SOD2, DSEL, ABCC4, SLC35F6, RP11-371A22.1, FOS, SNX18P12, CHPT1, CGN, BSDC1, PDCD4, MAST4, PPP2R2A, TM7SF2, TXNIP, LAMA3,
WDPCP, ID1, ADAM7, H4C8, BCAP29, NEDD4, MED28, KIF5C, ACADSB, BCL9, ST13, KIAA1328, GLMP, SLC17A5, ZNF558, RPS6KA3, MAP2, LYPLA2, DENND11, CDKN1A, KDM6B, TSC22D1, H2BC18, ARRDC3, TMEM45A,
VPS41, ARPC5, TRPM8, SLC41A3, PLEKHB2, IDH1, HSBP1L1, H2BC21, MLXIP, BAMBI, H2AC18, CSMD1, SC5D, ACADVL, LPXN, POLR1F, TNFRSF10D, CYFIP2, RPS27L, KDM5B, FNBP1L, GDF15, RIC1, ACO1, TNFRSF19,
DPP4, LAMTOR3, LAMC1, RRM2B, ESRP2, SDCBP, TUBB3, TUBA1A, DUXAP9, TRIM22, P4HA1, DIP2A, GLYATL1, GPNMB, RAB29, STX3, ZNF812P, MTHFR, MICAL1, MAPK12, GADD45A, ZFP36L1, RNF11, TOB2, NEU1,
HERC2P2, PTPRR, BTG1, MORC4, LMBR1L, SH3GLB2, ACAT1, STAT2, RGS2, KIFC2, SLC35E2B, SESN1, EFCAB14, SLC45A3, ANKRD27, MKNK2, PIK3R3, CEP170, TOR1AIP1, FNIP2, NCBP2, ADAMTSL3, ZMAT3, PLK2, MAP3K5,
MCTP2, MIPOL1, SMCO4, KPNA5, SQSTM1, PEG3, RHOB, SECISBP2L, SORD2P, HADHB, MTRNR2L4, NDRG1, TCAF1, SINHCAF, MTRNR2L8, FAR2P2, KHNYN, GOLGA8B, SOX4, PPP1R3B, H2BC8, GUCY1A1, PSAP, CCNG2, TMEM170A,
MXI1, RDH11, ARHGEF26, CYP2J2, CMTM6, BTG2, TMC4, CAMK2D, TSC22D3, FAXDC2, PHC1, VHL, GRB10, EEF1A1, UGT2B17, CLEC7A, TBC1D8B, ENTPD4, KCNMA1, GBP2, RAB5B, GASK1B, SDC4, UGT2B11, DUSP3,
SAT1, ZNFX1, ALDOC, TMEM144, H2BC12L, MTND2P28, EVL, SLC22A23, QSOX1, SLC44A4, MARCKS, NPC1, CIPC, UBE2Q2, CD24, DHRS7, ADAM9, TMEM87A, AL589743.1, GALNT10, AMACR, IGHVII-30-43, CERS4, ALDH1A3, UGT2B15,
ZKSCAN1, PTPRM, MTRNR2L1, HERC3, GOLGA8A, ADAMTS1, ATP6V0E1, SELENOP, NOS3, NKX3-1, STK38L, TPRG1L, ANKRD29, ACP3, CAPRIN2, UTRN, APP, MTRNR2L6, GNPDA1, MAFB, SULT1B1, VGLL4, LACTB, ANGPT2

Down-regulated or lower (250):
CDC25A, CENPU, FIGNL1, SSRP1, TACC3, MCM4, KIF14, E2F1, DDX39A, TRAM1, KIF11, FANCD2, PCNA, UHRF1, RAD21, FADS2, NCAPD2, KHSRP, HMMR, TMPO, PTTG1, ATAD2, TMEM106C, BRCA2, NQO1,
HNRNPM, ACKR3, NCAPH, FKBP4, SPC24, CDK1, EIF1AX, TUBB, SACK1D, HJURP, UBE2S, KIF20A, HMGB1, SPAG5, CBX5, ASF1B, SLC39A6, KIF4A, CDC45, RFC5, CDCA5, HMGB2, NR2F2, MCM3, TTK,
WDHD1, TOP2A, ASPH, KIF23, CHAF1B, PHIP, POLQ, KIF20B, CKAP2, TK1, TMEM109, MCM8, MCM6, CCNB1, TUBB4B, EXO1, DEPDC1, PSMC3, TUBG1, NCAPG2, ANP32E, PPTC7, RP11-673C5.1, PBK, H2AZ1,
KNTC1, TUBA1B, XRCC2, ZNF367, PHTF2, RFC2, NSD2, RACGAP1, BUB1, UBE2T, GALNT7, DEK, HNRNPA2B1, LMNB1, ARHGAP11A, HSPH1, RRM1, MKI67, CANX, FAM111B, MCM7, PHGDH, VRK1, SKA3, MCM10,
PRC1, PCLAF, LRRC58, POC1A, BRCA1, RNASEH2A, TYMS, RRM2, CKS1B, TSPAN13, MAD2L1, TRIM28, MCM5, RCC1, PLK1, FEN1, ADGRG6, CIP2A, HSPA13, CCNA2, CSE1L, FUS, KIF22, UNG, TAGLN2,
MYBL2, CLSPN, STIP1, ZNF678, KIF2C, CEP55, SLC19A2, FOXM1, ARPP19, IQGAP1, BRI3BP, TNPO1, FANCI, NCAPD3, TAF9B, ZWILCH, TICRR, ODC1, CDK2, CHAF1A, BUB1B, NDC80, RFC4, POLA2, UBE2C,
RFC3, NEK2, DHFR, ZWINT, CCNB2, ESCO2, CENPF, RAD54L, SLC7A11, DEPDC1B, SMC1A, ITPR3, STT3B, LSM4, CREB3L4, RBL1, TSLIG3A, RFC1, QSER1, HNRNPH1, DTL, CDK19, GTF2A1, TXNRD1, SMC2,
GINS1, ECT2, MMP16, HNRNPC, KNL1, ANLN, BIRC5, SLC4A7, TCF19, NUP93, PTMA, TES, TCP1, USP1, MELK, DTYMK, OAZ1, ORC1, CENPE, C5orf24, MDC1, TPX2, ASPM, PARPBP, TROAP,
SAPCD2, RPA1, NCAPG, CKS2, NUP155, CDCA8, PIMREG, KPNA2, PARP1, FDPS, CACYBP, MCM2, GINS2, CAMK2N1, SMC4, SLC16A6, CDCA2, KIFC1, HSP90AA1, POLE3, CDKN3, NUSAP1, CDCA3, SLC1A5, FANCG,
DAZAP2, LDHB, DIAPH3, RAD51C, CDC20, H2AX, CDC6, UTP18, NDC1, DLGAP5, SHCBP1, INCENP, STMN1, PRR11, SKA2, CDCA4, RAD51AP1, DDX27, FANCA, MTHFD1, HELLS, NUF2, LAPTM4A, CKAP2L, AURKA

Gene list: Genes Regulated Coup-Tfii Inhibitor GSE142475 3
Study: GSE142475
